# CPC013 A549 24H-s1040-10.0

Organism: Homo sapiens
Source: Enrichr library LINCS L1000 Chem Pert
Set type: genes differentially expressed after treatment with a drug or compound
Resource: https://clue.io/

Up-regulated or higher (36):
- ANGPT2 (angiopoietin 2)
- LIMCH1 (LIM and calponin homology domains 1)
- ICOS (inducible T cell costimulator)
- TCERG1 (transcription elongation regulator 1)
- SNCA (synuclein alpha)
- ARHGAP25 (Rho GTPase activating protein 25)
- UBQLN2 (ubiquilin 2)
- ALG12 (ALG12 alpha-1,6-mannosyltransferase)
- ADA (adenosine deaminase)
- CACNG4 (calcium voltage-gated channel auxiliary subunit gamma 4)
- DRD2 (dopamine receptor D2)
- SLC5A6 (solute carrier family 5 member 6)
- PPFIBP2 (PPFIB scaffold protein 2)
- CHCHD7 (coiled-coil-helix-coiled-coil-helix domain containing 7)
- ARHGAP26 (Rho GTPase activating protein 26)
- ATRAID (all-trans retinoic acid induced differentiation factor)
- WASHC3 (WASH complex subunit 3)
- HEMK1 (HemK methyltransferase 1, mitochondrial release factors N(5)-glutamine)
- IFT122 (intraflagellar transport 122)
- ASF1A (anti-silencing function 1A histone chaperone)
- TBC1D1 (TBC1 domain family member 1)
- INF2 (inverted formin 2)
- TRIM13 (tripartite motif containing 13)
- IL6ST (interleukin 6 cytokine family signal transducer)
- HNRNPA3 (heterogeneous nuclear ribonucleoprotein A3)
- GNA15 (G protein subunit alpha 15)
- HAX1 (HCLS1 associated protein X-1)
- CBLL1 (Cbl proto-oncogene like 1)
- ITPR2 (inositol 1,4,5-trisphosphate receptor type 2)
- IL21R (interleukin 21 receptor)
- PRCP (prolylcarboxypeptidase)
- PTGDR (prostaglandin D2 receptor)
- C11orf71 (chromosome 11 open reading frame 71)
- ETHE1 (ETHE1 persulfide dioxygenase)
- HSD17B11 (hydroxysteroid 17-beta dehydrogenase 11)
- DNAJC6 (DnaJ heat shock protein family (Hsp40) member C6)

Down-regulated or lower (35):
- ERAP1 (endoplasmic reticulum aminopeptidase 1)
- DDX27 (DEAD-box helicase 27)
- ATP9A (ATPase phospholipid transporting 9A)
- KIFBP (kinesin family binding protein)
- CD164 (CD164 molecule)
- PPIE (peptidylprolyl isomerase E)
- PTK2B (protein tyrosine kinase 2 beta)
- GINS2 (GINS complex subunit 2)
- GNAS (GNAS complex locus)
- IARS2 (isoleucyl-tRNA synthetase 2, mitochondrial)
- BCAR3 (BCAR3 adaptor protein, NSP family member)
- ZNF586 (zinc finger protein 586)
- FMO2 (flavin containing dimethylaniline monoxygenase 2)
- EDEM1 (ER degradation enhancing alpha-mannosidase like protein 1)
- H3-3B (H3.3 histone B)
- APRT (adenine phosphoribosyltransferase)
- ABHD2 (abhydrolase domain containing 2, acylglycerol lipase)
- AHNAK (AHNAK nucleoprotein)
- C2CD2 (C2 calcium dependent domain containing 2)
- HMBS (hydroxymethylbilane synthase)
- ABCG1 (ATP binding cassette subfamily G member 1)
- IGSF3 (immunoglobulin superfamily member 3)
- CCL5 (C-C motif chemokine ligand 5)
- CD320 (CD320 molecule)
- ANKRD36BP2 (ankyrin repeat domain 36B pseudogene 2)
- ZDHHC6 (zDHHC palmitoyltransferase 6)
- CHEK1 (checkpoint kinase 1)
- TMEM109 (transmembrane protein 109)
- PLEKHH3 (pleckstrin homology, MyTH4 and FERM domain containing H3)
- OXCT1 (3-oxoacid CoA-transferase 1)
- ASB8 (ankyrin repeat and SOCS box containing 8)
- C6orf62 (chromosome 6 open reading frame 62)
- CORO1A (coronin 1A)
- GNPAT (glyceronephosphate O-acyltransferase)
- FEZ2 (fasciculation and elongation protein zeta 2)
